Set: Top Endothelial Cell-Enriched Genes In Humans And Mice PMID29892006
Species: Homo sapiens
Database: Enrichr library HDSigDB Human 2021
Study: PMID:29892006
Set type: gene signatures collected for Huntington's disease research
Resource: https://www.hdinhd.org/

Genes (1031):
ITGA5, GGT5, ID1, IFI27L1, PSG8, TNFAIP1, ITGA4, CARD10, ARL4A, TM4SF1, HYAL1, GGTLC3, HBD, ICA1, MINDY1, MAFF, PPP1R15A, LSR, SLC25A24, CTBS, DIPK2B, RBMS2, SMAGP, CNGB1, RELL1,
IGFBP7, TFPI2, PRR5L, NEBL, PTPN14, IFIT1, HRCT1, RNR2, TBXA2R, LDLRAD3, TRIM56, GRAP, NR2F2, CAVIN2, IFI35, MICB, PTPN12, AGRN, UACA, GADD45A, CCN1, TSPAN4, RPS27, GPC3, FGD5,
NIBAN2, TTN, RARRES2, ST6GAL1, TPM1, TCF7, APBB2, ATP2A3, LY75-CD302, TRIM16L, PROS1, LGALS9B, XDH, ELK3, ZFP36, FHL5, CAPG, SYT15B, GNG5, SLC1A1, ACTN1, TAP1, ETS2, TSPAN6, VTN,
FLNB, CR1L, CCM2L, GULP1, TNFSF10, ITGB1, NDRG1, PLA2G4A, USP18, AJUBA, NFKBIA, CYSLTR2, PLSCR4, PSG9, RASD1, EXOC6, ZNF423, SHROOM1, LRRC32, PROSER2, SNAI2, NRP1, ANKRD37, LAMA5, GBP7,
SOX13, NOTCH4, CSRP2, LZTS1, NOS2, YBX3, MDFIC, LAMA2, INSR, IFNAR1, EHD4, USP53, RGCC, ATP13A5, ARHGAP6, TINAGL1, SEC24D, PTPRK, CXCL12, CGNL1, BMX, RBMS1, GGT1, SIRAL2, ARHGEF5,
CD34, PDE5A, CALD1, RECK, PCDH19, SHROOM4, AFAP1L1, RGS3, MLKL, MYO1E, NOTUM, SHE, PLIN2, FRY, ROBO4, TNFRSF10D, CR1, TGIF1, TPM2, ELOVL7, NDNF, CCDC3, GBP3, USHBP1, RASGRP2,
VSIG2, APOD, ARHGAP42, ZIC5, ZNF366, VAT1, FN1, LNX2, SGPP2, BMPR2, ARHGDIB, AP3S1, FAM107A, SYT15, ZNF503, RAB11FIP1, TAMALIN, GARRE1, KLF11, MAP4K2, SERPINB9, DGKH, MSN, PPIC, MAOA,
PCDH12, GIMAP8, RASIP1, PTBP1, RNF213, SERPINE1, GPX1, TBX4, CYYR1, GBP4, AFAP1L2, FILIP1L, PLXND1, CLIC4, ANXA3, SMAD6, SLC52A3, EDN3, OAS1, CTNNA1, TNFRSF1B, HEYL, RHOJ, LIMS2, ASS1,
HYAL2, EFNA1, IL6, RCSD1, S100A16, COL14A1, FOXF2, CASQ2, COXFA4L2, PRKCH, FBLN1, TNFRSF10A, CA5A, FMNL3, MEOX1, ZBTB46, PTH1R, ESAM, GIMAP7, ANPEP, ADORA2A, TIMP3, CXCL1, AHNAK, TCF7L1,
SCARB1, ARAP3, PSG4, GATA2, FLNA, PARVA, IL15RA, B4GALT1, EMCN, FXYD5, ZIC3, VAMP5, CARD6, SEPTIN10, GRB10, DTX3L, PDGFRB, PIR, PRICKLE1, PSMA8, EGFLAM, SIGIRR, GJA4, ABCG2, MANSC1,
CDKN2A, PSMB8, SLC19A3, LEF1, MRTFB, COL1A2, PLXNA2, PLTP, CEBPD, ST6GALNAC3, S1PR3, SLFN5, PLSCR1, CDC42EP3, GALNT15, TMEM140, RHOBTB1, SP100, SCARF1, HHEX, RIPPLY3, GPCPD1, RPS20, FAM43A, PLA1A,
CDC42EP4, LGALS9C, TMEM154, SQOR, CCN2, SGMS2, FGD6, LGALS1, PCDH18, PSG1, NECTIN2, ST3GAL6, ADAMTS1, LMNTD1, CFLAR, TBX3, ADCY4, SYNM, VWF, NIBAN1, STC1, COL4A1, EBF1, SLC46A3, ATOX1,
TSC22D3, ATP1A2, PLP2, LAMB2, CCRL2, THSD1, FLI1, PRKD2, MALL, ARHGAP29, LATS2, CASP12, HAPLN3, RUNDC3B, TRPC3, CAST, GSTT2, PDE2A, BCL6B, GNG5B, ELF1, TNFRSF10B, LAMC1, SORBS2, MAP3K1,
DSP, CEMIP2, PHLDB2, ABCB1, IFIT1B, HBEGF, DPP4, TGFBR3, ASPN, HSPG2, SERPINB6, DACH1, EPHB4, SMPDL3A, LGALS9, MGP, ESYT1, AMOTL1, NMI, CASP7, HBB, IGFBP3, KDR, TEK, JCAD,
ADM, SIK1, FAS, ITPRIPL2, ESYT2, PLCE1, STAP2, HMCN1, OMD, RASSF3, GALNT18, AKAP12, NHSL2, COBLL1, VANGL1, TECRL, APCDD1, ALPL, RSAD2, MAP3K8, CNKSR3, A4GALT, MYCT1, ST6GALNAC2, PTTG1IP,
NID1, PTPRG, GSTT2B, MADCAM1, PIK3R6, KLF2, ACE2, IRF7, ISYNA1, KIAA0040, MSX1, EPHA4, KCP, GRAPL, ZIC2, HIPK3, PTGES, CD109, ECM2, SLC16A1, AGTRAP, ZFP36L1, ABCC6, FAR2, ICAM2,
TRAM2, IL1R1, TDRP, HPCAL1, S100A10, EDN1, FLVCR2, LY6E, SH2D3C, JAG2, FENDRR, ABHD2, SLC2A1, NOX4, PKN3, MMRN2, ITGA1, THBD, SLC16A12, GIMAP4, SPARCL1, ECM1, KLF4, TFRC, FAM124B,
TMEM88, MGST1, NXPE2, MPZL1, MTUS1, SLC39A10, GNAI2, PSMB9, MT-TF, BTG2, SLC22A8, TXNIP, FBLN5, RAD54B, SLC38A3, HILPDA, CRIP1, VWA1, LAYN, SERPINH1, S100A11, MX2, B2M, SOCS2, KIAA1217,
GGTLC1, STAT6, KCNJ8, EGFL8, CXCL3, MMRN1, CEACAM1, ABCC9, PIP5K1B, CCL21, SRARP, CCDC141, TNFRSF10C, TIE1, TBX18, HBA1, CD151, LMO2, JAG1, SLC6A6, WFDC1, RPS11, TGFB2, FRMD6, RTP4,
SGMS1, CD40, F11R, LXN, SMOC2, CAV1, EOGT, CDKN1A, IL17RD, JUN, FOXQ1, FILIP1, RGS5, ADH1C, CD248, SPTAN1, FHL3, GGT2P, ENPEP, FOXC1, PSME1, PIEZO1, FOXO1, CDKN2B, CEACAM6,
RNF125, MYOF, RAI14, FRZB, GPER1, N4BP3, CLEC2D, IL15, SPTBN1, FNBP1L, POLK, ISG15, LPAR4, LHFPL6, ST8SIA4, MOSPD1, ANO6, PSG6, MYL12B, STARD13, LMNA, SLC30A1, HTR2A, NOTCH3, SERPING1,
ENTPD1, SCGB3A1, SLC7A1, RNF152, CDH5, CD59, FZD4, TAGLN2, KLF10, F2R, CD93, NR4A1, MYO1C, SEMA3G, MYO10, BAMBI, LEPR, NEDD9, TSPAN18, SH3BGRL, P2RY14, BTNL9, ADH1B, PSG7, EPAS1,
PLS3, RBPMS, ATF3, BGN, ALAS1, NID2, MFSD2A, ANXA5, ADRB2, BCAM, SEMA3C, ANGPT2, NUCB2, OSMR, PECAM1, SPAAR, GHR, FCGRT, WWC2, SWAP70, BNIP2, FMO2, ENG, TNS1, COLEC12,
PLAUR, TNFAIP3, PEAR1, RALB, CRIP2, RAMP2, PALD1, SOX7, CA4, PLK2, IGF1R, KCNQ1, KANK2, DENND2C, LGALS3BP, PRELP, ANXA2, XAF1, ACKR3, MYLK, BST2, SLCO1C1, LUZP1, SLC7A5, TGFBR2,
PCOLCE, NOD1, TBX15, CREM, ITPR1, IQGAP1, ARHGAP18, SHANK3, MYL12A, FCHO2, EMP1, AXIN2, MAPK12, SLC38A11, MFNG, MCC, SLC16A2, KLHL4, YES1, VSTM4, HBA2, TTYH2, CPNE8, IGF2, SAMD9L,
ANGPTL2, EDNRA, CTNNB1, PRX, SHISA5, CEACAM5, GGT3P, SLCO2B1, ABCC4, MPP7, DOCK6, CCND1, TNFRSF19, CCDC125, MICA, RBMS3, FOSL2, IFITM3, HES1, PRDM1, PMAIP1, TAX1BP3, SOX17, GOLIM4, RHOC,
DRAM2, TRIM34, DAB2, MMP25, STOM, CDK2, CLIC1, JAM2, DAP, SLC6A12, GIMAP6, PROM1, ADAMTSL2, TGFB1I1, STEAP4, SMTN, MCAM, ECH1, SPOCK2, ACTN4, ST3GAL1, OCLN, SAV1, AMOTL2, FLT4,
VCL, HELZ2, ID3, SINHCAF, NOS3, PLXDC1, NES, TBC1D1, ZBTB10, GIMAP5, ZAP70, PAQR5, STARD8, SLC31A1, ICAM1, S100A13, COL18A1, MCL1, SYNPO2, SLFN12, IL10RB, TANC1, TPM4, CDKN1C, PDE4C,
PLCB4, SVIL, PLEKHG1, TXN, DENND3, LRP10, RRAS, COL4A2, OLFML2A, SLCO1A2, DUSP6, ANO1, SLC43A3, RASGRP3, IFI44L, RPS19, NKD1, PARP14, SERTAD1, ARHGAP27, IGSF5, SELE, DLC1, GPRC5A, AQP11,
CAV2, PDGFD, CXCL2, RGS4, SLC16A4, TSPAN12, PLAT, CLEC1A, PPP1R13B, FAM110D, MYL9, FNDC3B, ITM2A, MX1, TRIM16, TMEM44, UTRN, MFGE8, TMEM123, C2CD2, TIAM1, PGLYRP1, MARVELD2, SLCO2A1, OGN,
VCAM1, FLRT2, CTSW, RET, ECE1, UNC45B, SEMA7A, ACVRL1, ADH1A, USP41P, DEPP1, DLL4, RERGL, LRATD2, IRGM, CD320, PODXL, TSHZ2, CTHRC1, CP, CRACR2B, CASTOR1, RAP1B, ARHGAP31, CSRNP1,
VIM, RPS18, DAB2IP, BSG, HSPB1, RNF144B, LY75, ST8SIA6, TEAD2, GGTLC2, EMP2, PTGS2, ETS1, ANXA1, GNG11, GJC1, NAMPT, BHLHE40, HPRT1, SLC38A5, TMEM252, ADAMTS9, DDX60, SLC35F2, PIK3R3,
CTSH, CD55, TRIM25, PDE7B, TSPO, KLF9, IMPDH1, LTBP4, ITGA6, NET1, CCDC85A, KANK3, ECSCR, LAMA4, CLEC14A, APOLD1, GIMAP1, PALMD, ATP10D, IFITM1, DYSF, CFI, CNN3, APLNR, KANK4,
ITIH5, YAP1, RPS7, TMTC1, B3GNT2, RAPGEF4, ZC3HAV1, STRA6, C1S, RND3, PTGIS, IFI27, ZIC1, RAB13, PDLIM7, NREP, ART3, TEAD1, IRF1, DOK4, EGFL7, KCNE4, FLT1, IFI27L2, TPD52L1,
NOSTRIN, DNASE1L1, LRRC8C, SNRK, IFI44, PLEC, SLC6A20, LAMB1, ACER2, RBP1, PROCR, TFPI, IFRD1, FZD6, PCDH1, WEE1, SOX18, EIF2AK2, RIPOR1, HEG1, ANXA7, TJP1, PTPRR, CRIM1, WWTR1,
PTPRB, TCIM, CPT1A, TMOD3, PAWR, BIRC3, MYH11, TUBA1C, MEGF6, ANTXR2, SLC29A1, VEGFC, SORBS3, MAGIX, PSME2, MECOM, DNAH3, CNOT6L, TBC1D4, CRISPLD2, EPHA2, ARHGEF15, TAGLN, GBP1, PCP4L1,
PRCP, ITPR3, SPARC, KIAA1671, DOCK9, SLC3A2, PML, RPS5, KLF6, PGM5, CAVIN1, SYDE1, GPIHBP1, PGF, CMTM8, GCH1, TIMP1, IGFBP4, COX4I2, CNN2, COL4A3, NXN, HSPA12B, LRP8, RHBDF2,
DUSP1, ERG, EFR3B, GPR4, POMP, TCN2, FBLN2, AIF1L, PLEKHG2, HSPB8, RASL12, KIF26A, MFHAS1, CD38, PSG3, CLDN5, PRSS23, SOS1, ABLIM1, CASP8, HIP1, PARVB, UBE2L6, SYNE2, FAT4,
CYTH3, SLC39A8, ACTA2, ANXA2P2, HIGD1B, PTGFRN, PDLIM1, ASB4, HMGCS2, CFH, S1PR1, SLC5A6, STK24, MT-TV, MCF2L, PPFIBP1, IL2RG, FGFBP1, CBFA2T3, ANXA4, TAL1, TGM2, TSC22D1, ALS2CL, GRB7,
PMEPA1, MYO1B, RSU1, IER2, ITPKB, TRPM6, FOXP1, CRYBG3, MYH9, RFLNB, HDAC7, PLOD1, CD2AP, CEACAM7, SLFN12L, PDZD2, EHD2, ATP10A, ISM1, LPAR6, PLEKHG5, PTPRM, RPL38, GCNT2, SRGN,
PHACTR2, FSTL1, GPRC5C, ANGPTL4, SELENOP, TMEM204, RAP1BL, MYL6, RPS16, SH3BP4, CALCRL, CLIC5, TEC, DNAH6, GBP2, PREX2, BOK, TNS2, FOXF1, IFIH1, PDGFB, TRPC4, TMSB10, SLC40A1, FERMT2,
DEGS2, FOSB, PARP9, DDC, RASSF9, MSRB3
